Organism: Homo sapiens
Source: Harmonizome dataset LINCS L1000 CMAP Chemical Perturbation Consensus Signatures
Set type: small molecule perturbation
Association: gene-small molecule associations by differential expression of gene following small molecule perturbation
Measurement: gene expression by L1000 assay

Increased expression (1):
E2F2

Decreased expression (3):
NFATC3, MAP7, TLR4

Gene set: BRD-K72490684
